Set: GSE174751_0_v_1_postn_mouse
Species: Mus musculus (genes given as human orthologs)
Database: Harmonizome dataset RummaGEO Gene Perturbation Signatures
Description: p24 control islets strain c57bl/6 age postnatal day 24 pancreatic vs p24 knockout islets strain c57bl/6 age postnatal day 24 dpy30 pancreatic (RummaGEO, )
Study: GSE174751
Link: https://rummageo.com/term-search?q=GSE174751
Set type: gene perturbation
Association: gene-gene perturbation associations by differential expression of genes across RNA-seq samples from NCBI GEO
Measurement: gene expression by RNA-seq

Increased expression (388):
ABCA4, ABCB11, ABTB2, ACER1, ACSBG1, ACSS2, ACTR3B, ACVRL1, ADAM12, ADAM33, ADAMTS7, ADGRA3, ADGRE5, ADGRL3, AEN, AFAP1L1, AGAP3, AKAP3, ANKRD13B, ANXA10, ANXA2, APBB1, APOA1, APOC2, ARAP3,
ARHGAP10, ARHGAP18, ARHGAP20, ARHGDIB, ARL3, ARPC3, ASB15, ASB9, ATP5F1B, ATP5F1D, ATP5MC3, ATP6V0A4, AUH, B2M, BAG2, BARX2, BOD1, BSG, C1orf87, C2orf80, CACNA1S, CACNG6, CAMKV, CAP1, CAPG,
CAPN6, CBLN3, CCDC141, CCDC33, CCDC78, CCDC85A, CCDC87, CCER2, CCL17, CCN3, CCNH, CCR5AS, CD68, CDC42SE2, CITED1, CKB, CLDN14, CLDN2, CLEC12B, CLEC1B, CLYBL, CNGB3, CNNM1, CNTN3, COL13A1,
COL16A1, COLEC12, COMTD1, COPS6, COQ7, COX5A, COX6B1, CPNE1, CPNE5, CPNE7, CRMP1, CSTPP1, CTSK, CTTN, CTXND1, CXXC1, CYC1, CYGB, DACH2, DAP3, DAPK2, DCAF13, DCX, DGLUCY, DMKN,
DMPK, DMTF1, DNAJC15, DOCK2, DPEP1, DPP6, DPY19L3, DRC7, EBNA1BP2, ECHS1, ECSCR, EIF2B3, EIF6, EIPR1, ELK3, EMC4, EMCN, EMILIN3, EPDR1, ERGIC3, ERICH6, ESAM, ESD, ESRP2, ETV4,
FABP4, FAH, FAM241B, FBLIM1, FCER2, FGFR2, FGFR3, FHL5, FHOD3, FMOD, FRMD5, FRMPD1, FRMPD4, FUCA1, FXYD5, GALNS, GAPDH, GARNL3, GAST, GATB, GBA1, GC, GDAP1L1, GDF5, GFM1,
GFRA4, GGH, GJA10, GLDN, GNGT2, GOT1L1, GP9, GPX6, GRAMD1B, GRTP1, GSS, GSTO1, GZMB, HACD1, HCFC1R1, HCN1, HDAC9, HPRT1, HSD11B1, HSD17B10, ICAM2, IDH3B, IFI27L2, IFNAR2, IFT57,
IGFBP7, IGSF1, IGSF11, IL13RA1, IL2RG, INKA2, INSYN1, IQGAP2, ISYNA1, ITGA11, ITIH6, ITM2A, JAKMIP2, KCNE3, KCNJ8, KCNK13, KLHDC8A, KLHDC8B, KLHL29, KLHL30, KYAT3, LAMC3, LGALS3, LGALS7, LHFPL1,
LIPA, LONP1, LRRK2, LYRM1, MACF1, MAD2L2, MAP2K6, MARCHF2, MC5R, MCAM, MCTP1, ME3, MEP1A, MFGE8, MGP, MICU1, MIPEP, MPV17L2, MRM1, MRPL13, MRPL16, MS4A10, MSRA, MTFR1L, MTMR1,
MUC19, MYOF, NCKAP1, NDUFA1, NDUFA13, NDUFB6, NDUFV1, NEB, NHP2, NLN, NMUR2, NOC4L, NRROS, NRSN1, NRTN, NSMF, NTS, NTSR1, NUDT2, OLA1, OLFML2B, OPN5, OTC, OTOA, OTUD7A,
P3H2, PAK6, PARP3, PAX4, PCBD2, PCP4L1, PDC, PDCD1, PDGFB, PDGFRA, PDZK1, PEMT, PET117, PEX5L, PFKP, PHLDA3, PIP4K2A, PIP5KL1, PKD1L3, PKM, PKNOX2, PLA2R1, PLAC8, PLAT, PLB1,
PLOD3, PLPPR5, PMFBP1, PMPCA, PPARG, PPFIA4, PPME1, PPP1R14A, PPP1R3F, PRMT3, PRSS23, PTGIS, PTH2R, PTHLH, PTPN18, PTPRN, PTRH1, PWP2, QDPR, RAB40B, RAPGEF5, RAPH1, RASD2, RASL10B, RFX4,
RGS8, RIC8B, RND2, RPL13, RPS2, RPS27A, RPS6KA6, RWDD2B, S100A3, S100A4, S100A6, SAMM50, SCARF1, SCG2, SERPINA7, SERPINB13, SERTAD4, SFTPD, SGCB, SH3BGRL3, SLC14A2, SLC22A2, SLC35F4, SLC37A2, SLC44A2,
SLC4A3, SLC6A17, SLCO1C1, SLITRK1, SMOC2, SNCB, SOFU1, SPG7, SPMIP3, SPP1, SRD5A1, SRL, SRPK3, SRPX2, STEAP4, STK26, STRIP2, SVEP1, SVOPL, TACR3, TAFA4, TANGO6, TAX1BP3, TBC1D19, TBC1D4,
THBS3, TINAG, TMEM204, TMEM25, TMEM38B, TMEM43, TNFSF18, TNNI3K, TNS1-AS1, TOMM6, TPRG1L, TRIM16, TRIM58, TRIM9, TSPAN14, TSPAN17, TSPAN6, TTC9B, TTYH1, UBAC2, UBE2L6, UBL4B, UMODL1, UQCRC1, UQCRFS1,
VAV3, VCL, VSTM4, VWA2, VWC2, WDR72, WDR83OS, WIF1, XPNPEP2, YDJC, YIPF1, ZCWPW1, ZP2

Decreased expression (605):
TMEM71, RCN3, DCT, NIPAL1, AIFM3, CPEB1, ARFGAP3, CCL28, HP1BP3, EBF4, KLHL14, BCO2, RAB34, GPR119, RSPO4, NAV2, TTC28, XK, RAB3D, ELMOD2, EML2, SERHL2, TSPAN5, SIRPA, AOX1,
RCBTB1, CDA, SIPA1L3, CDH7, PLEKHG6, HNF1B, RASAL1, C1QTNF4, KCNAB2, CRACR2A, TINAGL1, SCRT2, SMIM14, SYNGR1, WNT4, TRIM71, IGDCC4, SCNN1B, TERT, CYP4F22, DDC, FBXO17, ARHGEF2, ZBTB47, TH,
CIROZ, ATF5, CPT2, EPS8L2, ZKSCAN2, OXTR, CCL19, DNAJC24, ODAD1, SAMD14, ITGB8, CA8, CLTRN, PDE1C, KDM1A, ADGRD1, ARFGEF2, MSLN, SFXN1, APPL2, PBX2, WDR13, CD82, SYTL2, ADAM22,
MUC4, ANKRD44, LRRC24, NPNT, CYS1, AKAP19, TEKT2, KY, KCNK1, MLXIP, ABCB10, ERO1B, PPY, PSTPIP2, GABBR2, SEMA4B, DAPK1, LRRC23, CCDC149, HHATL, GALNT18, OLFM4, TET1, SHISAL2B, WDR17,
SYCE1, EPHA8, SYTL3, C12orf56, SYNJ2, SETD5, C8orf88, CHD3, USP48, GOLGB1, COL9A2, S100Z, FAM151A, SLC5A9, KCNN1, SRRM4, CCDC24, CDK8, TMEM52, SSTR3, ARMCX2, PGGHG, USH1G, UBXN10, ACE2,
TMEM35B, KCNAB3, DYNC2H1, SERPINA10, STAT6, SPMIP4, TSPYL5, CIMIP2C, UBE2U, KCTD11, ANKS4B, PRKAR1B, P3H3, CAND2, EGFR, GCGR, CLDN4, TMEM125, SLC2A2, LTBP3, GRIN2C, IFNLR1, DNASE2, KCNJ11, SLC38A10,
RASGRF1, HGFAC, AS3MT, EHMT2, GOLGA4, HDAC11, UCP2, SCRT1, FMO4, PRR36, NNAT, ZNF710, SLC16A12, IGLON5, CNRIP1, INPP4A, LARGE2, GALNT14, KCNH2, DIO1, PIK3R5, GRIN2D, GPR137B, TMEM141, TVP23A,
EHF, RPH3AL, EP300, TCEAL1, CTSZ, OGDHL, RAB3B, SFRP2, PYROXD2, CXXC4, PCSK9, RAB37, MGA, GPRASP2, FNDC5, AGPAT2, CREB3L3, DNAI3, GRIA3, CCDC8, SLC67A2, DDR1, GIPC2, CARMIL2, PTPN3,
FGD2, EPCIP, ST8SIA3, TNNC1, CBLN4, CCND1, ATP8B1, KDM2B, TCN2, USH1C, LRRC9, STARD13, SLC12A5, SLC12A7, SPRED3, SHC2, GNAT3, CPT1C, PPP1R17, GYS1, ISL1, PLAAT1, MAPDA, CAMK2B, ANO7,
LY6H, KIAA0930, NLRX1, CACNA1H, ERN1, OCIAD2, EFCAB12, SPINT1, GARS1, ST6GALNAC6, PLK5, CERKL, BEX2, CCL27, TOGARAM2, PDK4, FBP1, RBP4, BSCL2, ZNF467, PCDHGC4, CLDN3, NT5DC2, IGSF5, SAT2,
PARD3, PYY, SPTBN2, ANO9, CBLC, AMOTL1, SLC35D3, KCNK9, FAAP20, CATSPERG, SHISAL1, LHFPL5, ZNF239, VLDLR, BAIAP3, TCEAL8, LGI1, MYO15B, EPCAM, TOR4A, FOXL3, CDKL1, GALNT9, CTF1, PNPLA1,
CRACDL, PLCH1, USP11, DDX25, FMO5, COL6A6, PRKCB, GJD2, P2RY12, CDX4, SLC43A2, CNKSR1, GPR162, MSI1, AJM1, TRIM35, CACNA2D2, TMEM38A, NEDD4L, SERINC5, SACK1H, AMIGO2, PYGL, AMBP, FEV,
SLC30A8, STOX1, FFAR1, CFAP77, TSPAN8, SHC1, TMEM184A, TMEM151B, UNC93B1, GRK5, AQP4, KLHL22, MROH2A, DPP4, CIMAP2, PPP1R3B, KRT80, CD164L2, KL, CFAP70, VANGL2, SLC25A23, RHCE, B3GNT9, CC2D2B,
CATSPERD, GPR62, A1CF, RFX6, SMIM22, ITPR2, B3GNT3, MAP3K21, EDARADD, SMIM32, CDO1, B3GALT5, GRIN1, SLC38A4, UCN3, INAVA, EFHC2, SEPTIN3, EFNA2, UBA2, DLG4, FOXRED2, PRPSAP2, SLC4A7, TNRC6A,
H1-0, CLDN6, DST, HPS1, ZNF583, HARBI1, TMEM132B, RESP18, MPZ, TRPM5, CFLAR, TNK1, UTRN, ARHGEF17, P2RX4, GPR173, GSTK1, TJP3, CLDN7, PLA2G2F, ITIH1, NAGA, ST18, SST, ERLN,
KIF6, USP51, EFCC1, CCN6, SACK1G, RFFL, GRIK5, KIF1A, RADIL, MED12, TM7SF3, SUMO3, THTPA, BPNT1, JADE3, CACNB1, HSPA12A, CAPS2, RHBDL3, NFASC, CPNE4, LMTK3, ABCC2, GALR1, FHAD1,
C12orf75, CUX2, WNT5B, DTX1, IRAK1, USP29, AGGF1, PNCK, B3GALT2, CACNA1B, PLA2G6, ZNF532, GRAMD2B, B4GALT2, ADH1C, ADAMTS18, RRAGB, SFRP5, CIT, UBR2, RASSF4, KCNJ12, TMEM215, SMIM1, ANPEP,
PHLDB3, SEMA4A, RIMS3, NKX2-2, SYT3, ZNF516, LDLR, PAPSS2, TMIE, PER3, NAT14, SPO11, NPTX1, SSH1, CD44, IFI30, ST14, PGF, CAPN1, CDON, AGTRAP, WNK3, FZR1, ISG20, JAG2,
IL6R, IL17RC, TEX30, RTL6, RGN, PTGES, AHCYL1, NISCH, PON3, CDC50B, FBXO27, PSD, ESYT3, APOBEC3H, RAP1GAP, RPS28, TMPRSS4, SLC16A11, PRR15L, PLIN3, ACVR1B, ADRA1D, TRPC5, NR1I2, SCPEP1,
EDN3, C6orf118, ENTPD7, SHANK1, XRCC3, SYTL1, TCEAL3, ELOVL5, CRYBG1, DHDH, LSM6, MIA3, ATP2A3, TDRD12, NTPCR, FADS6, HNMT, FLYWCH2, LGALS3BP, TMPRSS6, LMTK1, KCNH3, GLP1R, BEX4, BCL2L2,
SPACA1, PLEKHB1, SLC44A3, POR, ROM1, MTMR7, LMX1B, REC8, IKZF3, ACVR1C, C8B, BIK, GALNT4, FRS2, GPER1, TMED8, CACNA2D3, ARPC1A, PROM2, SLC2A5, PAPPA2, SV2B, LRRC27, SLC25A13, ENTREP3,
ZNF219, HTATIP2, NOD1, NUP58, LAMTOR2, PROC, ENTPD3, CPB2, ARAP1, FA2H, NR1H4, SLC7A2, C21orf58, PLA2G10, ERICH5, KCND1, IL18, FXYD3, PKMYT1, MGMT, DUSP26, SCN3A, AVPR1B, USP35, BCO1,
ANKH, FRRS1L, KIF21B, RIPPLY3, ZMYND8, TTC22, NPR2, GPA33, TNFSF12, NPEPL1, TMEM266, ALOX15B, RAB17, ZFR2, STX16, NYNRIN, SYTL4, GTF2IRD2, TMEM121B, TMEM221, ITGA2, AK5, ASIC1, RNF208, CRB1,
MAPK13, C16orf54, NMNAT3, PKHD1, PRRT3, RIMBP2, RPS6KL1, IL17RE, PTPRF, RNASEL, KCNC3, GGA2, ILDR1, MISP, TP53I11, EFCAB3, EYA1, FKBP5, MAN1C1, FFAR3, ZNF221, ADORA1, TSPOAP1, PRRT1B, GPLD1,
MLPH, PANX2, SLC35B4, AK1, VIL1
